# Cytarabine (hydrochloride)_C-33 A

Organism: Homo sapiens
Source: Harmonizome dataset Tahoe Therapeutics Tahoe 100M Perturbation Atlas
Set type: drug perturbation
Association: gene-drug perturbation associations by differential expression of gene following drug perturbation
Measurement: gene expression by RNA-seq

Cytarabine (hydrochloride) perturbation in C-33 A cell line (Tahoe Therapeutics)

Increased expression (100):
- JMJD1C (jumonji domain containing 1C)
- RBPJ (recombination signal binding protein for immunoglobulin kappa J region)
- ADGRG6 (adhesion G protein-coupled receptor G6)
- USP9X (ubiquitin specific peptidase 9 X-linked)
- COL5A2 (collagen type V alpha 2 chain)
- TOX (thymocyte selection associated high mobility group box)
- NUP58 (nucleoporin 58)
- DST (dystonin)
- PIAS2 (protein inhibitor of activated STAT 2)
- ZNF292 (zinc finger protein 292)
- EGLN1 (egl-9 family hypoxia inducible factor 1)
- KMT2C (lysine methyltransferase 2C)
- HELZ (helicase with zinc finger)
- BTAF1 (B-TFIID TATA-box binding protein associated factor 1)
- DNAJC1 (DnaJ heat shock protein family (Hsp40) member C1)
- GBE1 (1,4-alpha-glucan branching enzyme 1)
- TPD52 (tumor protein D52)
- UBA6 (ubiquitin like modifier activating enzyme 6)
- STAT1 (signal transducer and activator of transcription 1)
- CDC73 (cell division cycle 73)
- ERO1A (endoplasmic reticulum oxidoreductase 1 alpha)
- ARID2 (AT-rich interaction domain 2)
- PPP2R2A (protein phosphatase 2 regulatory subunit Balpha)
- KDM6A (lysine demethylase 6A)
- PCBP2 (poly(rC) binding protein 2)
- ATRN (attractin)
- UBR5 (ubiquitin protein ligase E3 component n-recognin 5)
- RTN4 (reticulon 4)
- MAP3K2 (mitogen-activated protein kinase kinase kinase 2)
- PUM2 (pumilio RNA binding family member 2)
- ASCC3 (activating signal cointegrator 1 complex subunit 3)
- OGA (O-GlcNAcase)
- ZFAND3 (zinc finger AN1-type containing 3)
- AKT3 (AKT serine/threonine kinase 3)
- QKI (QKI, KH domain containing RNA binding)
- SETD5 (SET domain containing 5)
- PDK3 (pyruvate dehydrogenase kinase 3)
- DHX15 (DEAH-box helicase 15)
- PDS5B (PDS5 cohesin associated factor B)
- SMYD3 (SET and MYND domain containing 3)
- PHLPP1 (PH domain and leucine rich repeat protein phosphatase 1)
- EEF1A1 (eukaryotic translation elongation factor 1 alpha 1)
- TJP1 (tight junction protein 1)
- NGLY1 (N-glycanase 1)
- FNBP1L (formin binding protein 1 like)
- MAP3K14 (mitogen-activated protein kinase kinase kinase 14)
- ARFGEF3 (ARFGEF family member 3)
- CHD7 (chromodomain helicase DNA binding protein 7)
- SRPK2 (SRSF protein kinase 2)
- MIMS1 (mitochondrial inner membrane structural 1)
- ELF2 (E74 like ETS transcription factor 2)
- SREK1 (splicing regulatory glutamic acid and lysine rich protein 1)
- PHIP (PHIP subunit of CUL4-Ring ligase complex)
- MEF2A (myocyte enhancer factor 2A)
- ADAM9 (ADAM metallopeptidase domain 9)
- UBE2D3 (ubiquitin conjugating enzyme E2 D3)
- FAR1 (fatty acyl-CoA reductase 1)
- RBM33 (RNA binding motif protein 33)
- SSBP2 (single stranded DNA binding protein 2)
- LCOR (ligand dependent nuclear receptor corepressor)
- SRSF4 (serine and arginine rich splicing factor 4)
- ITGB1 (integrin subunit beta 1)
- KMT2E (lysine methyltransferase 2E (inactive))
- ADAR (adenosine deaminase RNA specific)
- KDM1A (lysine demethylase 1A)
- YAP1 (Yes1 associated transcriptional regulator)
- SPRED1 (sprouty related EVH1 domain containing 1)
- YEATS2 (YEATS domain containing 2)
- KDM3A (lysine demethylase 3A)
- WDR45B (WD repeat domain 45B)
- SLF1 (SMC5/6 complex localization factor 1)
- EIF4B (eukaryotic translation initiation factor 4B)
- CHSY1 (chondroitin sulfate synthase 1)
- HACE1 (HECT domain and ankyrin repeat containing E3 ubiquitin protein ligase 1)
- TMEM41B (transmembrane protein 41B)
- ZMYM2 (zinc finger MYM-type containing 2)
- WDFY3 (WD repeat and FYVE domain containing 3)
- RLF (RLF zinc finger)
- CABIN1 (calcineurin binding protein 1)
- MATR3 (matrin 3)
- GRID2 (glutamate ionotropic receptor delta type subunit 2)
- WWC2 (WW and C2 domain containing 2)
- BIRC6 (baculoviral IAP repeat containing 6)
- IPO7 (importin 7)
- USP3 (ubiquitin specific peptidase 3)
- DOCK3 (dedicator of cytokinesis 3)
- CCNY (cyclin Y)
- PARD3 (par-3 family cell polarity regulator)
- RNF145 (ring finger protein 145)
- CTNNA1 (catenin alpha 1)
- TM9SF3 (transmembrane 9 superfamily member 3)
- DENND5A (DENN domain containing 5A)
- YWHAZ (tyrosine 3-monooxygenase/tryptophan 5-monooxygenase activation protein zeta)
- APP (amyloid beta precursor protein)
- STRN3 (striatin 3)
- MAP4K5 (mitogen-activated protein kinase kinase kinase kinase 5)
- UBE2E1 (ubiquitin conjugating enzyme E2 E1)
- PCNX1 (pecanex 1)
- MYO6 (myosin VI)
- TBK1 (TANK binding kinase 1)

Decreased expression (100):
- CTNNA2 (catenin alpha 2)
- HSP90AA1 (heat shock protein 90 alpha family class A member 1)
- HSP90B1 (heat shock protein 90 beta family member 1)
- GAPDH (glyceraldehyde-3-phosphate dehydrogenase)
- SCD (stearoyl-CoA desaturase)
- SLIT2 (slit guidance ligand 2)
- PTMA (prothymosin alpha)
- ERBB4 (erb-b2 receptor tyrosine kinase 4)
- CTNNA3 (catenin alpha 3)
- SOX4 (SRY-box transcription factor 4)
- RPS8 (ribosomal protein S8)
- HSPA5 (heat shock protein family A (Hsp70) member 5)
- RPS12 (ribosomal protein S12)
- HNRNPA2B1 (heterogeneous nuclear ribonucleoprotein A2/B1)
- NEBL (nebulette)
- HSP90AB1 (heat shock protein 90 alpha family class B member 1)
- CENPF (centromere protein F)
- RAD51B (RAD51 paralog B)
- EIF4G3 (eukaryotic translation initiation factor 4 gamma 3)
- RPL26 (ribosomal protein L26)
- TPT1 (tumor protein, translationally-controlled 1)
- RPLP1 (ribosomal protein lateral stalk subunit P1)
- IFI6 (interferon alpha inducible protein 6)
- RPL35A (ribosomal protein L35a)
- RPL34 (ribosomal protein L34)
- RCC1 (regulator of chromosome condensation 1)
- NR2F1 (nuclear receptor subfamily 2 group F member 1)
- CADM2 (cell adhesion molecule 2)
- RPLP2 (ribosomal protein lateral stalk subunit P2)
- CDH18 (cadherin 18)
- BACH2 (BACH transcriptional regulator 2)
- CANX (calnexin)
- RPL38 (ribosomal protein L38)
- RPS24 (ribosomal protein S24)
- RPL36 (ribosomal protein L36)
- NPAS3 (neuronal PAS domain protein 3)
- RPL12 (ribosomal protein L12)
- MKI67 (marker of proliferation Ki-67)
- RPL37A (ribosomal protein L37a)
- TMSB10 (thymosin beta 10)
- HDAC4 (histone deacetylase 4)
- DNAJC5 (DnaJ heat shock protein family (Hsp40) member C5)
- DENND1A (DENN domain containing 1A)
- RPL13A (ribosomal protein L13a)
- HMGB1 (high mobility group box 1)
- INTS6 (integrator complex subunit 6)
- RPS3 (ribosomal protein S3)
- RPL11 (ribosomal protein L11)
- AEBP2 (AE binding protein 2)
- SLC38A2 (solute carrier family 38 member 2)
- RSL1D1 (ribosomal L1 domain containing 1)
- RPS29 (ribosomal protein S29)
- RPS25 (ribosomal protein S25)
- TBCA (tubulin folding cofactor A)
- RPS16 (ribosomal protein S16)
- UBAP2 (ubiquitin associated protein 2)
- RPL18 (ribosomal protein L18)
- HSPD1 (heat shock protein family D (Hsp60) member 1)
- SMARCC1 (SWI/SNF related BAF chromatin remodeling complex subunit C1)
- RPL28 (ribosomal protein L28)
- RPLP0 (ribosomal protein lateral stalk subunit P0)
- SOX2 (SRY-box transcription factor 2)
- TOP2A (DNA topoisomerase II alpha)
- LARP1B (La ribonucleoprotein 1B)
- MSH4 (mutS homolog 4)
- ARHGAP32 (Rho GTPase activating protein 32)
- NACA (nascent polypeptide associated complex subunit alpha)
- ARL6IP1 (ARL6 interacting reticulophagy regulator 1)
- RACK1 (receptor for activated C kinase 1)
- VDAC1 (voltage dependent anion channel 1)
- RPS27A (ribosomal protein S27a)
- EIF2S3 (eukaryotic translation initiation factor 2 subunit gamma)
- PRKAR1B (protein kinase cAMP-dependent type I regulatory subunit beta)
- E2F3 (E2F transcription factor 3)
- RPL23 (ribosomal protein L23)
- RPL9 (ribosomal protein L9)
- ST13 (ST13 Hsp70 interacting protein)
- R3HDM2 (R3H domain containing 2)
- WLS (Wnt ligand secretion mediator)
- SNX14 (sorting nexin 14)
- RPS20 (ribosomal protein S20)
- CRK (CRK proto-oncogene, adaptor protein)
- TRMT11 (tRNA methyltransferase 11)
- HMGA1 (high mobility group AT-hook 1)
- BPTF (bromodomain PHD finger transcription factor)
- NR6A1 (nuclear receptor subfamily 6 group A member 1)
- LARS1 (leucyl-tRNA synthetase 1)
- CALR (calreticulin)
- RPL35 (ribosomal protein L35)
- TRNAU1AP (tRNA selenocysteine 1 associated protein 1)
- MLIP (muscular LMNA interacting protein)
- CCDC138 (coiled-coil domain containing 138)
- RPS13 (ribosomal protein S13)
- IMMP2L (inner mitochondrial membrane peptidase subunit 2)
- RPL19 (ribosomal protein L19)
- HNRNPH1 (heterogeneous nuclear ribonucleoprotein H1)
- EIF1 (eukaryotic translation initiation factor 1)
- TOM1L2 (target of myb1 like 2 membrane trafficking protein)
- SRRM2 (serine/arginine repetitive matrix 2)
- APOLD1 (apolipoprotein L domain containing 1)
